Organism: Homo sapiens
Source: Harmonizome dataset NIBR DRUG-seq U2OS MoA Box Gene Expression Profiles
Set type: drug perturbation
Association: gene-drug perturbation associations by differential expression of gene following drug perturbation
Measurement: gene expression by RNA-seq

Increased expression (1018):
CYP4F2, MT1E, IRGM, MT2A, TIMP1, MT1X, ISG15, CLU, RPL28, RPS5, PLK5, EEF1D, SLC25A21, CYP4F3, TMPRSS9, NEFH, HBA2, SLC5A5, GAST, MMP10, GSTP1, NOSIP, PLIN5, RPL8, CCN2,
RPL3L, CSF3, STMN4, RPS18, PRDX1, ELOB, ATP1B2, RPL18, HBA1, ATP6V0B, POLR2L, DISP3, DHRS2, GPX4, DCXR, SQSTM1, BLVRB, TUBB4B, DNAJB1, MSRB1, CHGA, PHLDA2, CHRNB2, RPL18A, LY6G6F-LY6G6D,
DYNLL2, COX6A1, SHD, JPT1, TMEM205, MT3, RPS10, NPPC, RPL35, CKB, ARC, AVPI1, FTCD, HSPA1A, BAIAP2, EGFL7, MRPL13, MRPL41, RPS15, DRC7, VGF, RPL19, RPL38, NDUFB10, UBA52,
FAM89B, MAP2K3, RPLP2, PRKCB, MICA, ZNHIT1, SERPINE1, PRR20G, PAEP, C7orf57, ASMTL, PLK3, IFI30, RRM2, RPL36, DNAI1, SMPD3, RPS2, ZNRD2, ELOF1, PMEL, PRPH2, PIKFYVE, FAU, RNF223,
NXF1, FLNC, RPS9, DLL4, EIF4A3, RNF138, IFT22, TUBB2B, UBB, LOC112694756, TNFSF9, ATG101, MRPL55, TUSC2, PMM1, RNASEH2A, ANTKMT, MUC2, SYT5, SERTAD1, CTSB, NANS, CALY, TAGLN3, NDUFV1,
OAZ1, METRNL, CARHSP1, CPA4, DNAH3, RPS19, TCN2, EGR4, CRYM, HPCAL1, PIM3, SMIM29, SREBF1, GADD45B, BOLA2B, IZUMO4, ADRM1, SNAI3, MDH2, RPL37, MT1G, IER3, TUBB2A, GRN, PPY,
SH2D4B, SEC14L5, RPL23, PNPLA2, UPP1, TUBA4A, ARID5A, COL26A1, CBX4, CCDC85B, SF3B5, RRAD, CIAO2B, PARP16, EHD1, CAMKV, ACOT7, SCRT1, ARFGAP1, TGFB1, SNRNP25, SLC6A3, LSR, UBL5, MAFK,
RACK1, SRXN1, TMEM198, SYNGR2, ATG4B, HES6, RAB3A, GNB1L, TUBA1A, IER2, HMGCS1, PLA2G15, AREG, MKNK2, LRWD1, CHPF, PLCD1, CHST8, C11orf86, CPLX1, SDC4, SIRT7, HAP1, CGREF1, MCL1,
HLA-DMB, PUSL1, EDF1, TFIP11, CIB1, NPC1L1, GAPDH, FOSB, CHLSN, COX4I1, DEF8, ZNF669, ARRDC4, TACC1, FOS, MICALL2, ASB6, PHOSPHO1, RHOB, RPUSD1, POLR3H, CCS, CSRP1, GABRD, MBD3L3,
COX5B, MAPT, BIRC3, GDE1, TECR, P4HB, NR4A1, RPL32, ATG2A, COPE, CRISPLD2, FSCN1, MTSS1, LCMT1, KLF2, MIDN, MCRIP1, ETFB, YKT6, NAA10, AQP3, TENT5B, EPHB3, BOP1, SBSN,
HS3ST6, ARL14, UFD1, CHST12, RHBDD2, A1BG, CDPF1, RGS16, TMEM256, GSTT2, NDUFS7, CDK2AP2, CD320, PLIN3, DUSP12, SLC2A3, FRG2, MAFF, NR4A3, RND1, LGALS1, NDUFA2, OSER1, GCAT, GPS2,
APLP2, NAA38, SUPT5H, EIF3L, GM2A, ATP5F1D, APRT, ATP6V0C, SYN1, PTPN1, GBP5, TXNDC17, ROGDI, CEP131, CYSRT1, MAPK8IP2, DUSP2, ID4, IL11, PCSK1N, EMC9, CBR1, SYP, GPAA1, HDAC5,
NDUFC2, CARD19, NTMT1, PITX3, AAK1, FBL, ZNHIT2, PLEC, POP7, CDC37, THEM6, MT1H, PEX16, ABTB1, CALN1, CYP1A1, SNX8, PLAT, CDH15, TTC9B, PRKCG, SCYL1, MAPK8IP1, BCL2L12, IRF8,
GAL3ST1, TPPP, ATF3, PSME2, PTX3, PER1, VDAC2, NDUFB9, PPM1J, AAMDC, RPL7A, TXNIP, NDUFA11, DUSP5, TUFM, RPS3, SNAI1, C19orf81, COX6B1, ATP5MC3, EIF3K, CSRNP1, AP5Z1, UBXN1, RPS27,
MMEL1, ACTN2, SACK1G, COL5A3, PHKG2, TMEM86A, CCND3, SSR4, TMEM120B, ARL4D, MC5R, REEP6, ETV7, SLC39A3, MEGF6, SWI5, CRK, DRAP1, PLEKHB2, DAPK3, ALAD, RAB24, TMEM184B, ING1, ABCA7,
TALDO1, FXYD7, TPRN, PCID2, RFPL4A, FBH1, TMEM190, MCAT, DHDH, TPI1, LRRC23, MATN4, LIN37, SELENOM, NUDT22, SLC25A4, PTPMT1, PHETA1, RPL29, OASL, CHAC1, PLEKHH2, NPRL2, ARID3B, HID1,
STAP2, ZFP36, FAHD2B, NDRG1, CREB3L4, PI3, EZR, DENND2C, KATNB1, SLC38A1, RHOV, TINCR, INPP5K, SLC39A13-AS1, ADCK5, AMDHD2, TJP3, MT1F, EMC3, RPL15, RIMKLA, IGSF8, ACAA1, GALR2, PTGES,
ZNF280A, PSMD4, CLVS1, GOLGA7B, MIGA2, PARD6A, RPL10A, CLEC11A, POMGNT2, SNN, SPANXN3, OLIG2, DUSP18, SAT2, PMPCA, RAET1G, MANF, GPR3, INSIG1, STC1, DAGLB, GPS1, ROPN1L, RPS21, HSP90AA1,
KIAA0319, INTS11, C2CD2L, ORMDL2, HMOX2, KRT17, MAP1LC3B2, MRPL10, VASN, GDF11, WDR47, RPL31, FAM43A, EIF3C, SNAPC4, EMD, PCYT2, ANKRD1, PSMG3, TREX2, TIMP2, ZFYVE27, SLC66A2, AADAC, HEXIM1,
SIPA1, GATA4, PGRMC1, MRPL40, SELENOO, HEY1, LMNA, APEH, TRIM49B, PLAUR, RNF181, ZC3H12A, ESS2, NGFR, CDKN1C, JUND, COXFA4L3, UNCX, SOD2, LRRC46, NOMO2, HMSD, NATD1, HLA-DMA, DDX24,
PCMT1, IPO13, TMEM200B, BBS12, NLRP4, METRN, BRD2, SLX1B, MRNIP, ALPK3, DHX34, ARHGAP9, IMPDH2, CLPTM1, SIGIRR, GGA1, KIAA2013, ACHE, DDIT3, FXYD1, ASL, CRELD2, MAP1LC3B, GFOD1, ZMIZ2,
LPIN1, WHRN, SPTAN1, SMARCD2, C11orf96, RSL24D1, PRADC1, DBI, ETFBKMT, BBC3, SIRT2, CREBRF, UBL7, EHBP1L1, TPRG1L, WIPI2, TMEM151A, RRP9, RNASE7, ZNF622, SLC25A44, OCEL1, TSPYL2, RALY, POLR2H,
KLC3, MYL12A, TMEM269, ETV5, ZFP90, JSRP1, LPCAT3, PRKAR2A, EFNA3, ACOT1, NDUFB7, YWHAB, PGF, MXD4, NCAM1, EXOSC4, KHK, AFMID, RUVBL2, HOXA5, UBALD2, AFTPH, ZNF593, ABAT, LENG1,
GVQW3, YIF1A, NOXO1, RMC1, UBE2S, SOCS4, ID2, RTBDN, TMEM255B, TINAGL1, SLC17A7, ZNF701, MAST3, PRMT2IP, CIAO1, TBC1D16, ERN1, SPATA33, NFKBIE, PPP1R12C, BIK, MPV17L2, ZKSCAN1, MPC1, PI4K2A,
SNAP29, ACAP1, SURF2, POLR2F, PGPEP1, SCAP, CPT1C, OTOP2, RNF114, DRC9, RPL11, EIF4EBP2, SLC9A1, CNN1, BUD31, PTPRH, SLC18A3, EXT1, BAMBI, SCO2, ERCC2, CKMT1A, HAGH, FOXO1, TBCC,
ETHE1, KLF15, MFSD12, TPT1, YTHDF1, XAGE1A, SAP18, TSPAN33, LYPD3, IL4I1, SLC26A6, RNF24, SNAPC2, RPL36AL, MFGE8, INTS1, TNFRSF10B, CXXC1, DACT3, ZMYND10, MAPK8IP3, CLCNKA, THAP4, KCNC3, CCDC134,
FAM53C, RPS25, C19orf53, MYLIP, NLRP1, PSMB4, TRAPPC6A, ZNF10, LRRC59, PIGH, C11orf24, TBC1D20, CYTH1, PLXNA3, DHX16, TMC6, CTNNBL1, ZNF354B, LMBR1, SNED1, CAMSAP3, LOC102724428, TAF10, ZNF394, ARHGEF18,
ATP6V0D1, FAM229B, MOB2, RPL37A, RPS28, UBTD1, STAT3, HS6ST1, SLC8B1, WDR55, SLC25A20, GNAI2, RBBP6, TNFRSF9, ZMYND19, SAR1A, HTRA2, TK1, RASA4, CRLF1, SPSB2, NUDT16L1, GNL1, TMOD1, SPATA2L,
SPATC1L, UFSP1, PDRG1, PPP1R15A, FLAD1, ZCCHC17, SDF2L1, PLEKHO2, SLC38A12, ACSBG1, ULK1, HES7, FARP2, SLC52A2, BCAP31, PRRG2, TRIM43, ZBTB48, TAOK3, SAPCD2, VAX2, TMEM208, GMPR, SYVN1, TSTD1,
DENND3, MAP3K14, COX5A, CTU2, N4BP3, ADRB2, ZNF557, GNG7, INO80B, KLHL21, HIF1AN, ALAS1, LGMN, CRTAC1, ADAM11, GFPT2, RHOF, JMJD4, RITA1, CLSTN1, ADPRHL1, NDUFV3, POLR2J, SH3GLB2, PPP3CA,
POLM, MAX, LYSMD4, NCKAP5L, GDAP1L1, DGKQ, USP20, NFKB2, EBNA1BP2, SRGAP2, BRAT1, PRKD2, POP5, KLRC2, UBL4A, PKD1, RNASEH2C, GCDH, MAP1S, HLA-A, CDC20, MTMR14, TSEN54, EIF2B2, NDUFA3,
SLC35E4, SLC2A4, CTAG1A, SUN1, METTL26, FCHO1, PPARGC1A, SHISAL2B, NQO2, BRMS1L, PSMA5, RPS16, ATP5F1B, GRB2, DUSP7, PFDN6, SLC25A25, VAT1, ALKBH2, PREB, LYST, CD82, POU2F2, TMEM41A, WNT9A,
WRAP53, PYCR3, MED29, COLQ, CACNA1G, NAPRT, BUD23, CLDN6, ZKSCAN5, PSMB1, CLCN2, RDH13, TANGO2, BRINP1, MAP3K3, AOC2, CHTF18, SDE2, SEMA6C, ARRB2, UNC5B, UQCRC1, SPAM1, PLCG2, ZNF77,
UBAP2, WDR54, CYB5R1, CHMP1B, C19orf73, ZNF841, ZDHHC11B, TMC8, KCNQ2, GMPPB, RHPN1, LRPAP1, PTGS1, TKT, RAD51C, ACOT2, AXIN1, RNF4, ARG2, IFI6, ZNF114, DPM1, ALDOC, RUNDC3A, RPL9,
TCF15, E4F1, NAT16, HMOX1, SOWAHC, ODF2, FAM187A, ANKRD13D, CDC34, CDK5RAP1, ZMAT5, TCERG1L, SNCB, PLA2G5, MYH6, TENT5C, LUZP1, GTF2F1, MTUS2, NOVA2, SEMA3G, LGALS3, HPCAL4, LTB4R, PRDX5,
BAIAP3, NOC2L, EPAS1, MRPS17, KCTD5, GCNA, TMEM145, KIFC2, RPL27, NEURL3, RPL26, SERF2, METTL23, NAGK, ZNF90, PACSIN2, EXTL3, ZNF350, TOM1L2, HSPA1B, RNF216, SLC6A8, VRK3, C1QL1, PAG1,
ITIH5, PMVK, RHPN2, NDUFB6, UQCRH, SHB, INAFM1, SLC26A11, EIF3G, ABCF3, EIF1AD, DFFA, WSCD1, JMJD6, ACSL3, RPS4X, GNAZ, FBXW5, MMP15, RECQL4, TEDC2, DPCD, RPS24, FLYWCH1, LMTK3,
SERPINB1, FAM234A, PAXX, VAMP1, TOLLIP, LYPD5, TOR1AIP2, COQ8A, PCSK4, RNASET2, PSME1, HBEGF, BCL10, RAP1GAP, CLBA1, CYTH4, FHOD1, MPND, PREX1, FAM8A1, HLA-E, TRAFD1, TSPAN9, UBC, TUT7,
CXCL3, ITGAM, TMEM141, TOR1B, NOP2, MAD2L1BP, GPRIN1, CDC42EP2, SH2B2, TRMT112, ATP6V1D, PSMB3, EDC4, ACSL5, KHDC1L, DOCK4, FGFR3, GUCA1B, NR0B1, ATP6V1A, SLC16A6, LMF2, GCNT2, RELL2, SGTA,
VPS8, HSDL1, SLCO4A1, RTN2, SLC39A4, CHD4, CTNS, FLCN, NELL2, CAPN10, SLC25A6, SURF1, MFSD11, SLC16A3, GIT1, NSUN6, PLEKHF1, NPIPB5, TTLL3, FAHD2A, PSMD2, BCAS3, CABIN1, NTHL1, TBCE,
TULP3, POLR2J3, PIR, TRAF4, PPP1R16A, GIPC1, BSG, WFS1, DKK1, ADCY9, ECE1, CASZ1, BMERB1, RPS15A, ASNS, ZFYVE1, WDR91, TPTEP2-CSNK1E

Decreased expression (1672):
SERPINH1, TRIP6, HDGF, CLPTM1L, AP1M2, DTYMK, TUBB, CAV1, NNMT, TMSB4X, LSM7, TYMS, TPM1, CRYAB, PDLIM1, TUBA1B, PCLO, RAB34, CDK4, TXNRD2, HSPB1, CMTM3, PCBD1, FSTL1, COMT,
HRNR, S100A10, KRT81, ANP32B, GNAS, UBE2C, PSMB5, MFAP2, KRT75, NUDT8, PHF19, LOXL4, AXL, FHL2, CCDC102A, IRAK1, IL18, CSDE1, PDLIM2, STMN1, TFDP1, PMF1-BGLAP, KRT80, NDUFAF8, CENPM,
ANXA1, HDAC7, BIRC5, PHLDA3, GSDMD, UBTF, RBP1, GNB1, PFN1, COMMD4, RBM3, SYTL1, EDN2, NUPR1, KCTD15, TAGLN, CTSC, NEK6, SIRPA, S100A2, FOXD1, CKAP4, SHISA5, RAB32, TP53I3,
CCND1, MDK, SPARC, HNRNPD, FRMD6, SYNPO, RANBP1, BRK1, KLK6, MAGED1, RAN, LTBR, EMP3, TUBA1C, TSPO, SUN3, ATN1, RHOBTB3, NCS1, COX8A, TNFRSF1A, EVA1A, SCARA3, CHRAC1, LOXL1,
CCNB2, ANXA8L1, TRPM2, UBE2R2, DNPH1, SNX5, MTA3, COL1A1, NME4, ADI1, MTCH1, APEX1, PTMA, ARPC1B, LARP6, C1orf216, CDK2AP1, NAP1L1, CUEDC1, COMMD7, EIF6, SPATS2L, JTB, PPP1R14B, HAPLN1,
HIGD2A, PACSIN3, DDB2, FIS1, UBE2E3, UNC13D, MOV10, TRIM58, SRI, CCDC9B, FUCA2, VPS72, SRMS, ANXA10, COL16A1, CALD1, SNX17, SCRN1, SDC2, TXNDC5, TUBB6, ANAPC16, CAPN2, CAPNS1, CCDC80,
BABAM1, YBX3, PEF1, ABLIM1, CD151, CSE1L, TLE5, TOP2A, TGFB1I1, VOPP1, ACTN1, EIF4G2, TOMM22, C1orf198, SDC1, HNRNPUL1, USP5, UBE2E1, ITGB5, TUSC1, SMARCB1, HMGB2, MMP14, RHNO1, MRPS18B,
AURKA, CPNE2, SERPINB6, VIM, MYL2, CALM2, CKS1B, RXYLT1, SMYD2, ITPA, MAGED2, ARHGEF40, GPX1, KPNB1, RAB15, IFRD2, PFDN1, PARVA, PLEKHJ1, GPC1, SPG21, TPGS2, THY1, S100A11, SYDE1,
FJX1, POLA2, KCNJ3, CTDSPL, KCNN4, MRPS7, MCM3, ERH, SUMO2, ZNF580, CENPF, MKI67, CRTAP, ZBED11, KCNMA1, TPX2, HNRNPA2B1, PXMP2, CAMK1, IRS1, TIMCC, JPT2, ZNF219, UBE2Z, F2R,
NPM1, ERG28, DBN1, NF2, TRIOBP, RAI14, URGCP-MRPS24, SORBS3, CALB2, PGM1, TPM4, XPO1, NSD2, MICALL1, IFITM3, SLC12A7, SMG9, SEPHS1, RCN1, FXYD6-FXYD2, AMIGO2, DNPEP, LTAP1, YDJC, MCCC2,
TRIM16, ID3, HDDC2, CDCA3, BAG2, CC2D2A, SSRP1, BABAM2, BID, ZNF185, ZCCHC3, MAP3K20, TCP11L1, LASP1, CCDC50, TCF25, ANXA2, PEA15, VSTM1, YWHAZ, PYCR1, MTHFD1L, GTF3C6, MAPK12, TAGLN2,
MELK, RBX1, FIBCD1, XRCC6, KCTD14, QPRT, NUP62, TMEM98, ARF5, C22orf39, RPS27L, PSMD8, DUS3L, DCTD, MDFIC, PTPRF, MARCKSL1, MMP24, BEX3, AKIP1, UCK2, PLP2, NELFCD, SMYD5, STAT6,
MARVELD1, CDKN2C, MTLN, TGFBI, BAX, RCC1L, RNASEH1, TNNT1, HSP90AB1, MSANTD3, AIFM2, PKN1, LRRC41, HNRNPC, FOXM1, VDAC1, FAM171A1, TRIO, TMEM45A, RIPOR1, MICOS10, MTHFD2, NDST1, MEPCE, YWHAE,
DMKN, SPATS2, CHCHD5, MYL6, GAS6, SACK1H, TLCD3A, C19orf33, GABARAP, NT5C, HSPE1, NUCKS1, SZRD1, AP1S1, FEN1, CENPA, KIF2C, COPZ1, ARID1A, SKA2, ZDHHC2, BMP4, STOML2, HOMER3, NFYC,
PARD3, TNRC18, RNF103-CHMP3, PSMB8, PHLDB1, CNDP2, IFITM2, KEAP1, ILF3, HNRNPA3, LAYN, EPS8L2, FKBP9, HNRNPK, ING4, ALDH3B1, TCF12, SCD, FADS2, GSTO2, GPX8, NCF2, SLC43A3, PLK2, CAVIN1,
PRRC2B, TNNT2, MAGEA8, RBM10, FAM219B, ZYX, PCLAF, SUGCT, MYBL2, CLMB, GNG5, RFLNB, EIF4B, TACR1, SMIM10L1, RNPEP, MMP2, ARFGAP2, MAP1B, PHETA2, TLN1, HNRNPAB, SLC7A11, RRP36, FOXS1,
ERBB2, COL4A2, MAGED4B, ADGRE5, CTSL, LSM4, SEPTIN11, WDR18, DDX17, MED28, TMEM109, PTPN18, TPM2, DNAJC8, ACKR3, CMBL, PLPP4, BANF1, SDR39U1, YWHAQ, DYSF, C1orf122, BOK, PPP1R13L, STK25,
LZTS2, ASXL1, APOBEC3C, HAX1, DDX54, SNRPC, HSPD1, CHD3, TIMM13, REPIN1, CUL4A, OLFML3, PLS3, SMAGP, POMT1, IQSEC2, RNF7, TMBIM1, FCGRT, PARP2, SYT17, PLK1, TRIM56, RCC2, EIF5AL1,
PCBP1, THOP1, HCFC1, EEF1A2, MSI2, RNF5, DCTN6, NONO, RAB43, MID1IP1, CNN3, YAP1, PKP4, SHMT2, HTATIP2, MCM5, HINT1, GLI2, CDC42EP1, PRRX2, RBMS1, NDUFS3, DCBLD2, ALDH18A1, TOMM34,
MRPL9, LAMA5, PSMC3, PLXNB1, TGFB2, ADAM9, MCM7, MYH9, AEBP1, MYEOV, MCTS1, NDUFA9, DCTN2, TMEM39B, LAMTOR1, ENSA, GPATCH4, KIF22, SLC5A6, SELENOH, TYW3, NOTCH3, C1orf53, ADNP, ZNF655,
CDK6, PFKL, PRR5L, MZT2A, TRIR, ETF1, MXD3, PRNP, AP2M1, RBFOX2, EWSR1, ITGAE, DNAJC9, CENPN, C12orf57, NQO1, PNMA6A, DHRS4, STEAP3, MORF4L1, ENO1, ARPP19, CCT5, MINDY4, CAMK2N1,
NDUFA10, TMED1, CMTM7, ADAR, EIF4EBP1, NCSTN, MRFAP1, SH3KBP1, MBOAT7, ANXA3, SPACA6, UQCC2, HOXC11, DMAC2, CRMP1, ACOD1, TMA7, INTS14, SHC1, MAGEA4, LIMK2, SERBP1, HMGB3, SRPX, CBX5,
PPP4C, PHPT1, MTHFD1, NOP10, ANP32A, CCT7, PTPRA, MRPS16, RAD23A, ATP5MC1, RPP25L, SNRPB, HP1BP3, TP53, SUPT16H, SMAD3, HCFC1R1, RNASE3, UNG, ACAA2, MPDU1, MYCBP2, TTF2, CSDC2, CRABP2,
GPC4, U2AF2, BCAT1, DMAC1, F12, ZFP36L1, PRAME, YBX1, LARP1, GTF2IRD1, MED16, TGM1, FXYD5, HDGFL3, SSC4D, UCP2, RPL22L1, SMIM44, ZNF395, ZNF689, CHST3, EPB41L3, HSPB8, SNAPC5, AKT3,
GINS1, FST, CDCA4, GPN1, CMAS, TM4SF1, MED24, MCRS1, EPDR1, KIF20A, CTSZ, PDIA6, MTHFD2L, DUSP3, MSL3, TRPC4AP, ABHD14B, KLHDC8B, HNRNPU, ARLN, TEAD2, TRIM5, STRN4, B4GALT2, RBM8A,
KNSTRN, HINT3, ATRAID, VPS28, PDS5A, PARVB, CHCHD1, PPP2R1A, MXRA8, MDFI, FLII, MAGEA1, SOX12, ESPL1, WNT6, RAD23B, CENPL, MRPL30, URM1, GAR1, UBE2D3, SMG5, APOLD1, SH3RF3, RUNX2,
NUDT15, TMEM97, RPLP0, DDX60L, SMARCD1, ANXA11, TMEM101, MED12, PIGT, SFPQ, SF3B3, TAPBP, RHBDD3, FRMD5, DDX6, POLR1B, CXXC5, CFH, RUNX1, TACC3, SUV39H1, GSDME, DEK, P4HTM, STRA6,
CDCA8, GTF3A, DUT, TSPAN4, TRIB3, CASP4, DNAJC5, MCAM, IDS, AJUBA, HOXB7, PHLDB2, CIAO2A, MAPK1IP1L, PKIB, CTDNEP1, ADAM19, UBE2V1, VPS35L, PCBP4, IRF2BP2, CTPS1, CFL2, SERPING1, HNRNPR,
MGAT4B, INHBA, NOB1, PLSCR3, SEMA4C, SMC4, KRT8, PFN2, NUP85, PCNX4, LSM5, DNAJB12, CDH13, DIPK1B, PDCD2, MISP, RAB27A, BOD1, ELAVL1, TIMM17B, EEF1A1, OXCT1, COPZ2, GATAD1, KCMF1,
NSD1, TMED10, IMPDH1, MRPS11, MAP4K4, AHSA1, TBC1D22A, IFNGR2, PSMA1, OCIAD2, PAGE2B, AK5, EXOSC8, ANXA6, CSK, PSMB6, CDC42BPA, UBE2L3, SP100, BUB1B, STAU2, PTGES2, ZNF32, RPN1, KRT7,
SLC39A1, EDIL3, MAF1, CUEDC2, HRCT1, GLS2, FOXP1, NIP7, MAPKAP1, TMEM214, ZWINT, SVIP, SENP3, THAP12, TGFBR2, PDLIM7, WWC1, SNX12, INPPL1, GPC6, CCND2, SEPTIN9, GSTM4, DPYSL2, UBAP2L,
MUC12, MANBAL, CDCA5, ZC3H7B, SELENOT, CCNA2, CTBP2, ANAPC15, TSEN15, WIPF1, SSU72, FBXO9, MTFP1, PMEPA1, PHB2, FZD2, DCBLD1, PTBP3, RMI2, GNB5, PCOLCE, LRR1, KCNH8, WDR1, EMB,
CDC42, PLXNB2, P3H3, LRRC37B, PPIE, AOX1, PSMD7, PALM, RBM14-RBM4, RBMX, PSMD14, C5orf46, PARP12, POLE3, NDUFC1, SLC29A1, HOXC6, DHRS4L2, CISD2, NPEPPS, TMPO, RAB7B, FKBP1A, UGDH, RAB8A,
THOC6, GPNMB, ACTR3, PARP14, DYNLRB1, MRC2, PRC1, USP24, DAB2, HENMT1, SFXN5, HR, USP22, PCBD2, FGF1, PIANP, SDF4, HSPBP1, ARCN1, CXCL14, TRAF3, NPRL3, KLHL42, ALDH1L1, PRKRA,
AGTRAP, GAREM2, TGM2, BMP5, PGRMC2, CMPK1, COA4, PRKDC, CCDC74B, BCAR1, CD70, CHORDC1, FBXO7, P3H4, NAT14, LCTL, FAM20B, GSTK1, PSRC1, ID1, ST6GALNAC5, CISD3, THOC7, LANCL2, PTPN9,
B4GALNT4, MSMO1, SRP9, LMAN2, NIPSNAP2, MED10, COG5, NR2F2, PDAP1, ERBIN, AVEN, CCDC43, PLEKHG3, ELP6, TUB, PIGW, SLC25A13, XRCC5, MTG1, C1QTNF2, USF2, SIPA1L1, PPIC, SDHAF2, UFC1,
VEGFB, HNRNPDL, UQCR10, ZNF428, LIMS1, ZBED8L, EDARADD, PDLIM4, PHF5A, NUAK1, NLRX1, MMAB, NBDY, WDR33, COMTD1, CCNG1, DHRS11, IPO4, TSPAN6, FLOT1, TUSC3, SRSF7, SENP6, DNAJC25-GNG10, SHCBP1,
CUL7, SPINDOC, ST20-MTHFS, SELENON, SAMD4A, SERTAD4, FAM111A, IRF2BPL, MZT1, CMC4, CAPZA1, GTPBP6, KRT18, PKN3, PBDC1, CCT6A, STXBP6, ARFGEF2, MBLAC1, EIF2AK2, LDHB, IPO5, KTN1, KDELR1, ATIC,
SH3BGRL, PPP4R1, MOB1A, PLCE1, DEGS1, NCAPD2, AP2B1, VPS4A, EHD2, MAGEC1, TMEM268, LSM6, PPRC1, AKT2, CNPY3, NCOR2, MAPKAPK5, GID8, JDP2, USP21, TMEM250, FEZ2, TOR1A, METTL9, GLI3,
ITGA3, PSMA4, LTBP3, ELFN2, ARPC4-TTLL3, TRIM47, LMNB2, PPIL1, OSMR, EZHIP, STMP1, RNF135, MLST8, ADD1, SAFB, MRPS21, G6PC3, TAFA5, MLLT6, DAZAP1, RTRAF, TCEAL4, KIF23, SEM1, MKKS,
ATP5PB, BEX2, PITX1, MCM6, CRTC3, TMED4, ITM2B, ABHD4, CHST14, PHF23, HPS4, PHGDH, C6orf15, TXNDC12, ADAMTS12, CDH2, MRPL15, TPD52L1, IKBKE, TIA1, CD276, WDR76, MZT2B, MRPL48, HNRNPA0,
KIRREL1, CBX3, LINC02762, PFDN4, U2SURP, AKAP8, MAP4, IGFBP5, DEPDC1, ZXDB, FADD, AP5M1, RNASE12, PRELID1, BCL7C, RCOR3, JADE1, PKIG, NUCB2, RARG, PAQR8, MCMBP, LIMD1, NME6, EPC1,
OTUB1, CSTB, N4BP2L2, OSBPL10, ORAI2, NTM, PRICKLE2, NCK2, MYDGF, CUL1, TNPO1, RUVBL1, MED22, NCAPH2, APBB1, NT5DC2, CCDC167, MRPL33, TRIP10, SH3BGRL3, ATP5MF, PBK, POLR1A, SLC25A26, POTEF,
APOBEC3B, MYO1E, NUDT19, TRA2A, UTP20, SPAG5, LIMS2, KLHL5, ABCC3, UBA2, TTC39C, ORMDL1, ATP5MC2, SNRPA, POGZ, FBLN1, TRIM8, DPP3, METTL1, CBX1, TENM2, NADK, KIF4A, SLC25A3, SYNGR1,
MOGS, WTAP, CTDSP1, RTL8A, CCT3, HNRNPH3, PDIA4, EIF2AK4, BAIAP2L1, SDC3, TNS3, LRRN1, MRM1, IGF1R, TBKBP1, CDA, TNNI3, VPS54, CKAP5, HYLS1, NHP2, ANO2, CPNE1, RAD21, MRAS,
TIAM2, NIPSNAP1, LY6K, SETD7, PTGFRN, FAAP20, PODNL1, SND1, POGK, MAZ, RBMS2, CIAPIN1, RCCD1, PARP1, DAXX, UBQLN2, CCNB1, MRPL12, TAF9, SAMD1, DOCK2, TBC1D5, CNPY4, FLRT2, NUTF2,
PPA1, RIN3, CYTL1, SH3GLB1, QKI, TMEM123, SNW1, CKLF-CMTM1, CDK1, VAMP8, WNK1, WDR13, CLTA, CERS2, PIAS3, EIF2S2, PPCDC, ARHGEF39, IKBKG, CEBPG, RBBP7, AFG3L2, POLE4, MAF, RAB1B,
USP39, CTBP1, NXT1, PLEKHO1, PKN2, HTR1D, ZFPL1, AURKB, ATL3, TARDBP, COX20, USP7, SSR2, URI1, KCNIP3, CDC27, NDC80, HBP1, CCT4, APOL1, TAF1D, TFE3, CENPV, BCL11A, MEX3A,
CUX1, DIS3L, SGPL1, GPR176, AK8, FANCI, HMGB1, PRDX3, SLC39A14, AGAP3, PDGFA, PARL, TLR4, RHOBTB1, CDC25B, OGFOD3, CLPP, INTS10, ORAI3, DIMT1, PPIA, C12orf75, SENP1, ACTR1A, TRIP13,
LRIG3, TMEM238, BCL2L13, CS, BIN1, ZSCAN29, TP73, RAB33B, TIMELESS, NTPCR, ARHGAP11A, ALPL, GSTO1, ARSI, VCP, TRIM65, CENPX, GNL3L, DGUOK, SMARCA4, SPATA20, PNPO, TMPRSS4, L3MBTL2, ARL2,
ARHGAP29, FKBP3, UNC119B, MYO18B, RGS19, RAPGEF1, FBXO5, MRPL19, PCBP2, SLC35D2, USP11, GPM6A, CHURC1-FNTB, MTPN, HNRNPA1, TACO1, ENAH, SEPTIN8, DDTL, ANKRD52, LEPROT, PARP4, RPS23, CDC123, UQCC1,
MBNL1, LRP10, LAPTM4B, MAGEA3, MLLT11, SEC23A, TUBGCP3, ABHD14A-ACY1, NINJ1, SORD, BEND7, MUC1, GTSF1, KHDRBS1, YME1L1, RPL7L1, SALL2, TIMM9, NAP1L4, RIC8A, FXN, HIRIP3, ARHGAP5, TMED9, FARS2,
STK36, CDKN1B, RBMXL1, PSMG2, PLPP2, MRPL50, HNRNPF, NDUFS5, RSPO4, RUSC1, MYRF, DMTN, FOXF2, CDK5RAP2, PTPN14, TCAIM, WNT11, CLIC1, CNBP, HMGA2, SIK3, WNT5B, DNMT1, WBP11, TMX2,
SPRYD4, SVBP, SLC44A1, FGD1, BLMH, NFKB1, PXDC1, CANX, FDPS, NDN, SSH3, ESD, UNK, GATB, RRAGD, FDX2, KIF18B, MAGEA11, SNX6, DDR1, SCD5, NASP, GSTZ1, SDCBP, BACE2,
SNX7, QTRT1, FUS, TP53I11, MGME1, KLHDC3, ILDR2, RPL39L, ATXN10, ITM2C, CDK2, MAGOHB, EED, SREBF2, WDFY1, DEPDC1B, PTBP1, DNAJA4, ABCE1, FAM114A1, PYM1, RPS6KA3, ACTR2, WDR6, ALDH9A1,
GCFC2, PPP1R11, CFLAR, ARPC3, VGLL4, TBC1D9B, FBXO41, NACA, SNX24, CREB1, RASL10B, SYNJ2BP-COX16, MRPL14, PLAC8, CSTF3, ZBED5, PRPSAP1, PDGFC, CNOT11, HSPB2, BMP1, LMNB1, ARHGEF1, CCNJL, FKBP4,
DERA, ARPC2, TOMM5, SGCB, KRT10, CLNS1A, MLH1, AGO2, MTAP, PTOV1, SRF, SETD2, GCN1, LSM14A, IFIT5, ST13, PATZ1, OSBPL5, LYPD1, CCT2, SLC29A2, DPH3, LANCL1, TMX3, FTO,
VRK2, TOPBP1, MCFD2, ITSN1, DKC1, SHISA9, TRIM38, VPS45, PTRHD1, ANKIB1, GALNT14, E2F7, TASOR2, MRPL49, VTI1B, CYB5A, SPC24, ARHGAP10, TMEM222, YY1, ATP5F1E, PRDM11, HMGCL, MAB21L4, SRSF5,
PRTFDC1, DLG5, ORC6, HOXB3, NANOS3, SRSF3, FAT1, TMEM248, WDR12, FUT8, ANXA7, QSER1, PLAU, SEC14L3, ARHGAP1, STARD13, WDR77, LYRM4, YJU2, ARHGEF10L, CHD6, SLC39A10, ARL8A, LIF, TMEM51,
DDA1, NR2F6, DCUN1D4, ENC1, AHNAK2, TWF2, ZCWPW1, PRPF8, UBE2J1, REEP3, NRBP1, CIZ1, NPC2, ADCY8, ITGAV, BLOC1S6, SLC35A4, CAPZB, NUP205, OST4, RCC1, ZFR, TZMP1, PLIN2, CCNI,
NOL12, RFTN1, NEDD8, SMPDL3B, COLGALT1, ZHX2, TRIM21, ZC3H15, CCNY, CTXN1, OSBPL9, ANP32E, INPP5D, SLTM, MOXD1, PTAR1, PCGF5, NIBAN2, RC3H2, VANGL1, HUWE1, ZBED3, CHPT1, PDCD7, NNT,
KXD1, HEBP1, CHSY1, SAMD11, CTF1, TNIP1, GLIS2, PIGBOS1, CRBN, EAPP, SF3A3, KCTD7, IL27RA, LAMTOR4, ZNF608, HACD3, ZMYM4, POMZP3, SNRPA1, NEIL2, GTF2IRD2B, KATNAL1, TAF9B, SRSF4, FBLIM1,
MESD, PRAF2, SYTL3, GFER, CFAP58, WTIP, NPPB, ANXA4, PGM5, RBM12, ERCC8, NCOA5, SPAG7, AZIN2, RBM19, PCCB, NRSN2, ABI1, CGGBP1, ZNF467, NR1H2, FOSL1, PCK2, XBP1, MRPL20,
BCCIP, BLOC1S2, CPSF7, TADA2B, TDP1, TRIAP1, DUSP16, ECT2, ATF7IP, BUB1, MRTO4, SYNCRIP, GLOD4, MID2, C1RL, ERLIN1, ARF1, HOXA11, STARD3NL, FAM168B, NRG1, YARS2, IFT80, PPIF, SLC25A40,
NIPSNAP3A, CKAP2L, SMCO4, METTL4, ADGRG1, ZNF33A, CNRIP1, RAB31, HMBOX1, HOXD9, ECI1, ZNF358, CZIB, RAB3GAP1, SLC9D1, PTPN21, SET, PKMYT1, DPYSL3, DTD1, DDX23, SLC35F2, ANAPC7, DPEP3, SCHIP1,
NMU, ZFP82, BCL2L1, ARMC6, GNG12, TMEM37, PA2G4, ANO6, KIF5B, MGAT5B, PCSK7, PIF1, DHX38, MYL9, ZFYVE26, VIRMA, GPSM1, SYCE1, BORA, PHTF1, MRPL23, NREP, RPE, COX7A2, CDAN1,
NOL9, COL12A1, TRIP12, AKR1B1, HMMR, IL2RB, KIAA1671, IBA57, ARPC5, USP13, ZMYM3, ADAMTS6, XPC, CERCAM, DTX3L, HAUS4, FBXW4, WLS, SFXN4, HIF1A, SF3A1, DPEP2

Gene set: AA-23-FM46_1uM
Dose=1uM, Dacinostat, HDAC 1/2/3/6/8/10/11;Histone Deacetylase (HDAC) Inhibitors;Apoptosis Inducers;Antimitotic Drugs targeting HDAC9, HDAC6, HDAC5, HDAC7, HDAC8, HDAC11, HDAC10 (Novartis, 6445533)
Link: https://pubchem.ncbi.nlm.nih.gov/compound/6445533
